Gene list: Prkag3 Mutation - R225Q transgenic mutants mouse GSE4065 sample 1034
Species: Mus musculus
Database: Enrichr library Gene Perturbations from GEO
Study: GSE4065
Set type: genes differentially expressed after knockdown, knockout, mutation or overexpression of the named gene
Resource: http://www.ncbi.nlm.nih.gov/geo/

Up-regulated or higher (266):
Aco2, Acot13, Acsl6, Actc1, Actn2, Actr1b, Adh1, Adss1, Aebp1, Alas1, Aldh1a1, Aldoa, Alpk2, Apod, Aqp1, Arfgap2, Asb11, Asb5, Atp5f1a, Atp5f1b, Atp5f1c, Atp5f1d, Atp5mc1, Atp5mc3, Atp5me,
Atp5mf, Atp5mk, Atp5pb, Atp5pd, Atp5pf, Atp5po, Atp6v0c, BC094435, Bsg, Btg2, Ca3, Cbfb, Cbr2, Ccn1, Ccndbp1, Cd24a, Cdc34, Cdc42, Chchd10, Chchd3, Cited2, Ckmt2, Coq10a, Coq9, Coro6,
Cox4i1, Cox5a, Cox5b, Cox6b1, Cox6c, Cox7a1, Cox7a2, Cox8b, Coxfa4, Cpt1b, Cryab, Cs, Ctsd, Ctsl, Cyc1, Ddit4, Dlat, Dusp1, DUSP13, Egr1, Eif4ebp1, Eno3, Errfi1, Fbp2, Fbxo32,
Fbxo6, Fdx1, Fh1, Fkbp5, Fos, Ftl1, Gaa, Gabarapl1, Gapdh, Cycs, Gm10221, Gm12481, Gm16374, Gm3150, Gm4076, Gmpr, Gng5, Gnpat, Got1, Got2, Gpd2, Gpx1, Gpx3, Gstp1, Gys1,
H19, H1f2, Hacd1, Hba-a2, Hbb-b1, Hint1, Ier2, Ifi30, Immt, Itgb1bp2, Bri3, Junb, Jup, Klf2, Lamp1, Ldb3, Ldha, Lgals1, Lmcd1, Lpin1, Ly6c1, Map2k6, Mdh1, Mdh2, Mgst3,
Mid1ip1, Mif, Mknk2, Mlf1, Mospd1, Mpc2, Pfn2, Mrpl27, Mrpl42, Mrpl55, Mrps12, Mrps18a, Msrb1, Mt1, Mt2, Psap, Myh4, Myl1, Myot, Nampt, Ndufa10, Ndufa11, Ndufa3, Ndufa6, Ndufa8,
Ndufa9, Ndufab1, Ndufb10, Ndufb11, Ndufb4, Ndufb5, Ndufb6, Ndufc1, Ndufc2, Ndufs1, Ndufs2, Ndufs3, Ndufs7, Ndufv1, Ndufv2, Ndufv3, Nfkbia, Nipsnap2, Nme2, Nos1, Nr4a1, Oxct1, Paip2, Parp3, Pdha1,
Pdhb, Pdk2, Pfkm, Pgam2, Pgk1, Pgm2, Phaf1, Phb1, Phlda3, Phyh, Pkm, Pla2g7, Plaat3, Plin3, Polr2l, Ppia, Ppp1ca, Ppp1r3c, Prdx1, Psmb6, Psmb7, Psmc2, Psmd1, Psmd2, Psmd8,
Ptp4a3, Rab7, Rasd2, Retreg1, Rgcc, Rgs5, Rhbdl1, Rhob, Rhot2, Rhou, Rilpl1, Zfp36, Rpia, Rsu1, S100a1, Samd4, Samm50, Sar1b, Scn1b, Sdha, Sdhb, Sdhd, Slc16a3, Slc25a11, Slc25a3,
Slc25a4, Slc40a1, Slc6a8, Smox, Snrpn, Snta1, Sord, Sqstm1, Stard7, Suclg1, Tacc2, Tecr, Thap4, Timm10, Timm17a, Timm23, Tma7, Tmem126a, Tmem140, Tmem37, Tmsb4x, Tnnt3, Tpi1, Tpt1, Trp53inp2,
Twf2, Txnip, Ubb-ps, Ugp2, Uqcc1, Uqcr10, Uqcr11, Uqcrb, Uqcrc1, Uqcrc2, Uqcrfs1, Uqcrq, Vdac3, Vegfb, Vldlr, Ybx3

Down-regulated or lower (334):
Pebp1, Rps28, Zfp526, Rps14, Adipoq, Zc3h11a, Ank1, Fxyd1, Ctdnep1, Des, Rpl9, Mllt3, Trim54, Mrfap1, Rpsa, Rpp25l, Rps2, H2ac18, Tob1, Plin4, Tnnt1, Odc1, Csgalnact2, Popdc3, Srebf1,
Alpk3, Rpl27a, Rpl23, Ndrg2, Ktn1, Rpl11, Rmnd5a, Fabp3, Xirp1, Pink1, Slc38a2, Rps7, Pttg1, Bag1, Cnbp, Chac1, Rpl7a, Ank, Amd1, Hsp90ab1, Ckm, Pabpc4, Gstk1, Rps15, Tgtp1,
Myh2, Mapk12, Rps8, Hk2, Scd1, Eif3e, Dpt, Rps18-ps6, Myl2, Cmya5, Rpl34, B2m, Rbfox1, Csde1, Rpl7, Rpl17-ps10, Cdkn1c, Spop, Rpl31-ps12, Bccip, Ipo7, Cap2, Rps27rt, Rps3, Rplp2,
Fth1, Smarcd3, Nek9, Dvl1, Sel1l3, Trdn, Gm5643, P4hb, Gpam, Snhg6, Rtn2, Rps26, Park7, Pygm, Tuba1b, Rack1, Rpl8, Stat5b, Atp8a1, GM19558, Cox6a2, Clcn1, Rpl14, Usp2, Rpl22l1,
Rps18, LOC100503055, Gstm1, Ssr3, Rplp0, Gm12508, Akr1a1, Dnajc21, Golm1, Fgfr1, Eef1b2, Anp32b, Smpx, Ddit4l, Pde4b, Marchf6, Mb, Pdlim3, Gm16409, Gsk3a, Cst3, Nedd4, H4c3, Map4, Tuba4a,
Kxd1, Pptc7, Rpl10, Eif1, Rps29, Asph, Rps5, Morf4l1-ps1, Jph2, Myom2, Svil, Rpl15, Gm10709, Ankrd2, Pcca, Gm10269, Arl3, Nrip1, LOC630855, Cyp27a1, Tmcc2, Calm2, Cdk2ap1, Ghr, Ppm1b,
Lpl, Rps15a, Prmt1, Tmem109, Tpm1, Rpl36, Selenot, Phkg1, Ero1a, Hhatl, Morf4l2, Neo1, Col6a2, Rpl28, Ubl3, Ryr1, Wwp1, Ifrd1, Tprg1l, Gm5805, Col3a1, Sos2, LOC100044627, Usp47, Rps3a1,
Neat1, Ptp4a2, Acta2, Tnni1, Zbtb18, Tcap, Mbnl1, Pkia, Mat2a, Plac9, Etfb, Slc37a4, Cacna1s, Ubr5, Ppp3cb, Rpl23a, Mylk2, Eef1a2, Oaz1, Rpl21, Mybph, Rps12, Hp, Immp1l, Inpp5a,
Rpl12, Myoz2, Ttn, Rpl10a, Mef2c, Gpbp1, Rpl5, Tzmp1, Strn3, Ppp1r14b, Jph1, Slain2, Acadvl, Oaz1-ps, Gas5, St3gal6, Gm6402, Synpo2, Csrp3, Ubxn2a, Rps23, Eif5, Jtb, Rps6-ps4, Gpc1,
Mycbp2, Myo18a, Pvalb, Rps16-ps2, Gm12191, Eif3f, Slc12a2, Fermt2, Thap12, Ube2d1, Eif4b, Rpl37a, Rps24, Glul, Celf2, Cfd, Rnf11, Pde4dip, Eef1g, Eef2, Chchd2l2, Rpl35a, Acyp2, Rpl41, Rps11,
Hspa5, Fau, Rpl18, Kat2b, Tsc22d3, Rpl19, Nfix, Fhl1, Actn3, Pigp, Hipk3, Snhg8, Pbxip1, Rplp1, Flnc, Npm1, Rps17, Smyd2, Rps19, Art3, Rps27a, Bex1, Rpl39, Tcea3, Ldhb,
Psma3, Dcaf11, Rbm3, Nek7, Nudt4, Rpl24, Tcp1, Gm10268, Tnnc1, Map7d1, Myl3, Anapc5, Itih5, Rps21, Rpl4, Myf6, Egln1, Shisa2, Tnnc2, Gm4596, Rpl35, Sparc, Rps4x, Tmod1, Rps10,
Gnas, Rpl26, Atp2a2, Gm8225, Rpl27, Creg1, Rpl6, Cavin4, Sypl2, Casq1, Asb10, Atl2, Wnk1, Phka1, Rpl36al, Rpl36a, Asnsd1, Sgca, Rpl13, Dynll2, Gm10335, Rpl37rt, Styx, Rtn4, Me1, Capza2,
Rpl38, Rpl17-ps9, Cystm1, Pdk4, E2f6, Aamdc, Atp1a2, Serpinb6a
